# Mouse ovary 90 days vs 180 days GSE14937 aging:348

Organism: Mus musculus
Source: Enrichr library Aging Perturbations from GEO
Set type: genes differentially expressed between older and younger samples
Resource: http://www.ncbi.nlm.nih.gov/geo/

Up-regulated or higher (275):
Rps3, 5830420C07Rik, H2az2, Btf3, Paip2, Rpl26, Rbbp7, Tomm7, Rnf130, Eif3m, Ctss, Mrpl18, Kmt2e, Atp5f1e, Mgst1, Tcf4, Chmp2a, Thbs4, Atp5mg, Hsd17b10, Psma3, Rpl36, Cox7a2, Dstn, Rpl36al,
8030497I03Rik, Myl9, Mrpl39, Cxxc5, Nmt2, B230217C12Rik, Lyz1, Eif3i, Grn, Cox7b, Eif3e, Ran, Nelfe, C77670, Mrpl30, Calm1, Cox5b, Rpl39, Rbm42, Psmb1, Fabp5, Rpl30, Hnrnpa3, Etfb, Txn1,
Rps11, Sem1, Acta2, Polr2g, Rpl27, Rpl13a, D11Ertd717e, Chic1, Pdcd2, Gsta4, Oaz1, Gtf2e2, Slc25a5, Rps3a1, Aurkaip1, Mrpl13, Rnaset2a, Adh1, 9530082P21Rik, Clic1, Rpl38, Adck5, Rgs2, Hspa4, Ndufa6,
Eif4ebp1, Ppib, Nhp2, Tmem176b, Col6a2, Ctsl, Calm2, Gm5766, Tpt1, Fcf1, Eid2, Gnasas1, Bud31, Rpl3, Rps16, Rnasek, Rps9, Wdsub1, Med13, Zbtb7a, Cct7, Myl12b, Insl5, Tomm20, Speer4cos,
Pkdcc, Bptf, Fth1, Rpl23, Foxo1, Rpl27a, Pfdn5, Eif3h, Sec61g, Rpl35a, BC002163, Naip5, Rps29, Chtop, Hspe1, Tbca, Fkbp7, Psma6, Ly6e, Gm5523, Fkbp2, Anp32a, Mrpl33, Actg2, Zcrb1,
Cd63, Hmgcs2, Cdk4, Mtres1, Ecd, Ybx1, Inhba, 9930111J21Rik2, Rps24, Srgn, Nmrk1, Tmem11, Hbb-bt, Vdac2, Iscu, Herc2, Penk, Gm11517, Hoxb3, Hmox1, Zfas1, Bag1, 2610524E12Rik, AU020206, Cd74,
Sparc, Eif3f, Sfswap, Mrps21, Lyz2, Mbnl2, Eif1b, H3f3b, Capzb, Rarres2, Rpl12, Csrp2, Myl12a, Ndufb5, Rpl31, Eef1b2, Ddx39b, Kdg4, Psmb4, Atp5pd, Palld, Grb14, Mrpl27, Ndufs3, Actr3b,
Aip, Atp5mk, Etfa, Sod1, Atp5pf, Snrpg, Snrpe, Fam120a, Rasd1, Cnmd, Rpl5, Glrx2, Lgals1, Rps13, Dnaja1, Siva1, Sulf2, Acadl, Calm3, Psmc6, Tmem181c-ps, Dhrs7, Tmem50a, C1qb, Ciao2b,
Pabpc1, Lgals7, C1d, Cct5, Rpl4, Itm2b, Set, Nudc, Rbms1, Zfp503, Atp5mf, Aldh1a1, Ruvbl2, Rps7, Pcbp1, Ddt, Rab14, Wnt4, Esd, Pramel4, Tmem178, Hypk, Ptov1, Gm6578, Atp5if1,
Ighg, Commd3, LOC102640338, Bex3, Nsa2, Rps4x, Polr1d, H2az1, Brd3, Slc12a8, B2m, Atp5f1d, Serpinb6a, Snrpd2, Fkbp3, Eif2s2, Ctsz, Ak6, Rpl8, Psmd12, Mrps15, Tspan3, Aldh2, Mettl5, Gnb2,
Hnrnpab, Rps5, Psma7, Bbip1, Greb1, Agpat3, Hprt1, Amhr2, Hint1, Mmp25, Ccnd2, Brd2, A030012G06Rik, Zfp1, Gstm5, Dcn, Gstp2, L3mbtl2, Apoe, Mgp, Psma2, Rps20, Tkt, Ndufa13, Rpl14

Down-regulated or lower (325):
4930566F21Rik, Acly, Acsbg1, Actb, Actg1, Actr3, Acvr1, Akirin1, Alas1, Alyref, Ap2m1, Aplp2, Apmap, Arf1, Arfgef1, Arhgap29, Arl6ip1, Arln, Armcx2, Atad1, Atp1a1, Atp5f1a, Atp5mc2, Atp5po, Atp6ap1,
Atp6v0e, Atp6v1h, BC023202, BC038331, BC064078, Bgn, Bzw1, C230062I16Rik, Calu, Capza2, Cat, Cav1, Ccdc184, Ccni, Ccnl2, Cct6a, Cd164, Cd34, Cd81, Cdc37, Cdc40, Cdc42, Cdipt, Chchd10, Chchd2,
Chfr, Cirbp, Ckb, Clptm1, Cnbp, Cnn3, Cnot1, Coa5, Col3a1, Copb2, Cox6c, Cox7a2l, Cox7c, Cox8a, Csde1, Csn2, Cst3, Cst8, Cul3, Cyb5a, Cyp11a1, Cyp17a1, Cyp51, D4Ertd264e, D7Ertd128e,
Dbi, Ddb1, Ddost, Ddx5, Dnajb4, E330009E22RIK, Ech1, Eef1g, Efhd1, Eif2s3x, Eif3b, Eif4a1, Eif5, Eif5a, Elob, Elovl5, Eno1, Ephx2, Eprs1, Erbin, Erg28, Fads1, Fam91a1, Fdps, Fkbp5,
Fndc3b, Ftl1, Fut8, G3bp1, Get4, Gja1, Glo1, GM20253, Gm2a, Gm4850, Golph3, Gpi1, Gpx1, Grcc10, Gstm2, Hadh, Hectd1, Hmgcr, Hmgn1, Hnrnpa1, Hnrnph1, Hnrnpk, Hnrnpl, Hnrnpm, Hsd17b1,
Hsd3b1, Hsp90ab1, Hspa5, Hspd1, Idh1, Ifi27, Ifitm3, Igfbp2, Inha, Ipo5, Itgav, Itm2a, Itm2c, Jund, Kctd14, Khsrp, Klhl9, Krtcap2, Lamp1, Lhcgr, Lpp, Lrrn1, Lum, Macf1, Maged1,
Maged2, Man2a1, Mat2a, Mcrip2, Mgst3, Mlxip, Mrap, Mrpl50, Msi2, Msmo1, Psap, Myh9, Nckap1, Ndufa11, Ndufa12, Ndufa2, Ndufa3, Ndufa7, Ndufb2, Ndufc2, Ndufs4, Nedd8, Nisch, Nme1, Npc2,
Nrn1, Nsdhl, Nucks1, Ogn, Oip5os1, Ostc, Pank1, Pank3, Pclaf, Pdia3, Pdia4, Pebp1, Pfdn6, Pfn1, Pgk1, Pgls, Plin5, Plxnd1, Pnrc2, Ppp1ca, Ppp1cc, Ppp1r14b, Ppp2ca, Ppp2r5a, Ppp4c,
Prdx2, Prdx3, Prkar2b, Prmt1, Prss35, Psmb2, Psmd13, Psmd2, Ptges3, Ptp4a1, Qars1, RAB1, Rab1b, Rab2a, Rabac1, Raf1, Rdx, Rhoa, Rpl13, Rpl18, Rpl18a, Rpl19, Rpl32, Rpl35, Rpl36a,
Rpl37, Rpl41, Rplp0, Rps10, Rps14, Rps17, Rps18, Rps19, Rps27, Rps27l, S100a6, Saa3, Sar1a, Sc5d, Scarb1, Scd2, Sdcbp, Sdf2l1, Sdhb, Septin2, Serinc1, Serpinh1, Sf3b5, Sfrp4, Sgk1,
Skp1, Slf2, Smarca2, Smoc2, Snd1, Snora75, Soat1, Spop, Srp54a, Srrm2, Srsf5, Srsf6, St3gal4, Star, Stk25, Stpg1, Stt3a, Stt3b, Stx12, Stx5a, Surf4, Swi5, Tagln, Tceal9, Me1,
Tcf21, Tcl1b2, Timm17a, Tle5, Tm7sf2, Tm9sf3, Tmed10, Tmed2, Tmed9, Tmem147, Tmem14c, Tmem160, Tmem167b, Tmem205, Tmem214, Tmem242, Tmem86a, Tmx1, Tnc, Tnfrsf12a, Tnks2, Top1, Trmt112, Tsc22d1, Tspan31,
Tspo, Tuba1c, Txn2, Txndc5, Txnip, U2af1, Ube2d3, Ube2i, Ube2s, Uqcrb, Urod, Usp47, Usp9x, Vdac1, Vps35, Ypel2, Ypel5, Ythdf1, Ythdf2, Ywhaq, Ywhaz, Zc3h11a, Zc3h3, Zfp593os, Zmpste24

Study: GSE14937
